Organism: Homo sapiens
Source: Enrichr library L1000 Kinase and GPCR Perturbations
Set type: genes differentially expressed after knockdown, knockout, mutation or overexpression of the named gene
Resource: https://clue.io/

Up-regulated or higher (300):
ACOXL ACTL7A ADAM18 ADAM3A ADAM5 ADGB ADRA1A AGBL2 AGBL3 AKAP4 AKIRIN2-AS1 ALDH6A1 ALDOB ALOXE3 AMELX ANKRD40CL ANO1 ANP32A-IT1 APOC3 ASMT ATP1B4 ATP4B BAHCC1 BAIAP2 BAZ2B
BCL2L2 BCO1 BLCAP BPESC1 BTAF1 BTG4 C1orf50 C5AR2 CASP2 CBLIF CCAR2 CDC14A CDK5RAP3 CDK8 CDY1 CFAP68 CFAP70 CHD2 CHRNB3 CLCA3P CNOT6 COL15A1 CPSF1 CPT2 CT62
CTAGE1 CTRC CYLC1 CYLC2 CYP7A1 DCC DCLK2 DEF6 DENND3 DGLUCY DNAJC28 DNASE1 DOT1L DRD5 DYM EPN3 ERAP2 ERCC5 ERMAP F11R F2RL3 FAH FAM13C FAM182B FAM53B
FAM76A FAXDC2 FBXO4 FBXW10B FBXW11 FCGR1A FETUB FUT9 GAN GAPDHS GARNL3 GET1 GJA9 GLRA3 GLRX GLUD2 GLYR1 GNAQ GOLGA6A GPR45 GPR85 GPR88 GRIK2 GSC2 GTPBP10
GYPE H2BC11 HABP2 HCN4 HECW1 HEXA-AS1 HLA-DMA HNF4G HNRNPK HOXA2 HSD17B3 HUWE1 ID2B IFNA10 IFNA2 IFNA8 IL17A IL18R1 ING2 INPP4B ITGAL ITGB1 KANK1 KATNA1 KCNJ13
KDM4D KIAA0087 KIAA1654 KIDINS220 KIF5C KNL1 KRT35 KRT36 KRTAP4-7 L2HGDH LAMA2 LATS1 LCT LDHAL6B LHX1 LIN37 LINC00837 LOC100127886 LOC100130331 LOC100130741 LOC100131298 LOC441601 LPCAT3 LY6G6E MAGEB3
MAPKAP1 MAPRE2 MBTD1 MCF2 MCF2L2 MCM3AP MGC13053 MLYCD MMP20 MMP27 MSANTD2 MSH4 MTNR1A MUS81 MYF5 MYO7B N4BP2L2-IT2 NABP1 NCK1 NCS1 NEU2 NFIL3 NKAIN1 NKX3-2 NPHP1
NR5A2 NRDE2 NTRK3 NXF2 OMP OR10H2 OR2B6 OR2F1 OR2J2 OR7E24 OR7E87P PADI4 PAN2 PCDH11X PCDH7 PCDHA2 PCDHB17P PDE6C PDGFA PER1 PFDN6 PIWIL1 PIWIL2 PLXNB2 PNISR
PNLIPRP2 POLR2B PPP1R3A PPP2R5A PPP4R4 PRKCD PRND PRPS1L1 PSCA PSG1 PTGFR PTH PTPN21 PTPRJ PYGO1 RAB3GAP1 RAB40A RAB40B RAD21L1 RADX RAP1GAP RARB RARS2 RASAL2 REEP1
REM1 REPS1 RFC1 RFPL3S RGS20 RGS9 RIC8B RNASEL RNF185 RNF32 RNF6 RPS6 SETMAR SHANK2 SHCBP1L SLC13A1 SLC22A7 SLC25A23 SLC25A30 SLC25A31 SLC2A2 SLC43A1 SLC4A10 SMAD5-AS1 SMARCA4
SMIM14 SMIM2 SMPD3 SOX30 SPACA1 SPO11 STIP1 SUPT20H TAS2R9 TCL6 TEF TEP1 TEX12 TEX2 TEX41 THRA TIGD6 TK2 TLL1 TLL2 TMEM53 TMEM74B TMPRSS5 TNP2 TPD52L1
TRAF3IP3 TRPC3 TRPC5 TSC22D3 TSEN2 TXNIP ULK1 WHRN XBP1 YTHDC1 ZBBX ZBTB1 ZBTB33 ZFP2 ZFYVE9 ZIC4 ZNF355P ZNF41 ZNF471 ZNF500 ZNF629 ZNF674 ZNF711 ZNF80 ZSCAN9

Down-regulated or lower (300):
PDE3B, SLC5A7, CYP19A1, NOX5, FANCC, TRAIP, BSN, STAT3, CDK19, LINC01565, SCN2B, MAP3K12, CABP1, UQCR10, GALK1, RFC5, RAP1GDS1, TSPY1, SETD1A, ZNF76, SRSF7, ANGEL2, ZNF197, HTR6, HSD17B11,
PTMS, TAAR3P, HCRTR1, RAP2A, SP4, IFIT5, SSTR5, RPAIN, VDAC3, ADGRE3, EEF2KMT, KRT31, KIR3DL3, CDX4, CCL24, HTR1E, CD6, ERC2-IT1, API5, GABRR2, HTR3B, TRPM8, ITGB8, NME6, NCKIPSD,
ICE1, SLC27A5, SPTLC1, TRMO, CLUL1, SFPQ, BRSK2, AAK1, IDUA, C1orf105, TADA2A, MRPS28, NPTXR, CENPF, TMEM151B, ARMH3, CEP250, KRT3, MLLT10, PLEKHO2, DRG2, PFN1, RPS7, OPRL1, KRT8P12,
POM121, LDAH, SMAD4, POGLUT2, ZFP64, SEZ6L, SLC16A8, H2AC4, LAMTOR5, RPS3, PTPN12, AVPR2, GPR107, THAP12, MYCNOS, DNAJC16, SEC22B, RPL14, TGFA, PAGR1, EXD3, KRT7, MSH3, ATXN7L1, MAPK4,
HS3ST3B1, KAZALD1, NCAPH2, POT1, CAMK2A, DLX6, DOLK, TONSL, CCT8L2, PKNOX1, UNC45A, ULK4, THAP3, DRICH1, NOL10, TROAP, SNCB, CCDC134, ETV1, CST8, ARHGAP26, CACNG5, TMEM209, MED13, RMI1,
WDCP, C1orf159, RHEB, ZNF142, PRAMEF11, PDK1, NEUROD4, CC2D1A, PRKAR2A, E2F1, GPR37L1, SLC49A3, POLR3F, PDX1, GPATCH4, CRLF3, POLDIP2, PDE3A, DUSP13B, SYT1, GDF2, NMNAT2, TNFRSF25, CEP15, NR1D2,
ARSB, CSTPP1, FOXD2, TENM1, LOXL2, RABL3, LUC7L2, KRI1, LGALS1, PIP4K2B, TOP3A, ASTE1, UBE2D2, GFRA2, KIR3DX1, ZNF669, SLC8B1, S100A6, HSPA1L, ANTXR1, IFNAR2, RBMS3, ADAM20, RPS28, CD2,
C6orf47, PECR, CHRNA2, HUS1, RPL22, TRIM17, TRPM3, MIR600HG, JPT2, GLRX3, LAGE3, SLC18A1, MATR3, ZWINT, OR10C1, BCL2, CINP, IGHG1, PHF20, NUP214, BRF1, ONECUT2, ACSL6, CCIN, FAM174C,
CDKL2, CEP192, PLEKHM1, TSR1, NGB, HIF1AN, FBXL8, FSTL4, CEMP1, TFAP4, GNG13, SOCS7, PSG7, EEF1AKMT2, FAM204A, FFAR3, ZNF282, KCNQ3, H2AC18, IL23A, RBP3, TIMM9, C1QBP, GRIN2C, SDHC,
NIN, DUS4L, NENF, RAD54L, TMEM132A, PSPN, LSM5, MFAP3, NECTIN1, ACAA2, C13ORF41, PLK4, KRT38, ZNF79, PSMC3IP, CLCN2, GJD2, RECQL5, EXOSC2, HPCAL4, OR10H1, SRSF3, KCNH1, DPF1, SCUBE3,
SPRYD7, ZBTB25, OCLM, ATMIN, PHB2, KCNK7, IQCC, RPL11, PCYT1B, ZNF544, WDR4, CRK, SH3BP2, SMAD6, YBX3, NPY2R, CSNK1G1, C2orf42, MARF1, SDHB, SIX5, PSMB5, DOCK2, SIRPB1, NHP2,
CLDN14, RPS17, NAA15, STUB1, KIAA0319, CAMKMT, SLC50A1, DGKD, DNAH2, SYN3, POLH, ING3, TFB1M, SLC39A9, WASHC3, SCAND2P, PLA2G2E, SLC24A1, BTN1A1, STK4, GGTLC2, FAM114A2, SLC25A6, CAMK4, MPP2

Gene set: NEK6 knockdown 96h A549
